CPC006 RKO 6H-pp-110-22.2000007629
Homo sapiens, Enrichr library LINCS L1000 Chem Pert

Set type: genes differentially expressed after treatment with a drug or compound
Resource: https://clue.io/

Up-regulated or higher (60):
- TIMELESS (timeless circadian regulator)
- BMP2 (bone morphogenetic protein 2)
- DNAJC6 (DnaJ heat shock protein family (Hsp40) member C6)
- IFNGR1 (interferon gamma receptor 1)
- ELK4 (ETS transcription factor ELK4)
- AGK (acylglycerol kinase)
- PTGDR (prostaglandin D2 receptor)
- IL13RA1 (interleukin 13 receptor subunit alpha 1)
- CDC14A (cell division cycle 14A)
- CRTC1 (CREB regulated transcription coactivator 1)
- ENPP1 (ectonucleotide pyrophosphatase/phosphodiesterase 1)
- DNTTIP2 (deoxynucleotidyltransferase terminal interacting protein 2)
- KLF9 (KLF transcription factor 9)
- COX7A2 (cytochrome c oxidase subunit 7A2)
- NOX4 (NADPH oxidase 4)
- DUT (deoxyuridine triphosphatase)
- LOC145678
- ALPK1 (alpha kinase 1)
- H1-10 (H1.10 linker histone)
- ZNF83 (zinc finger protein 83)
- BCL7C (BAF chromatin remodeling complex subunit BCL7C)
- ZNF132 (zinc finger protein 132)
- ULK2 (unc-51 like autophagy activating kinase 2)
- COX7B (cytochrome c oxidase subunit 7B)
- BAD (BCL2 associated agonist of cell death)
- GNAI2 (G protein subunit alpha i2)
- UBR7 (ubiquitin protein ligase E3 component n-recognin 7)
- PRR14 (proline rich 14)
- BBIP1 (BBSome interacting protein 1)
- PUS7L (pseudouridine synthase 7 like)
- CCDC92 (coiled-coil domain containing 92)
- NPAS1 (neuronal PAS domain protein 1)
- HNRNPA3 (heterogeneous nuclear ribonucleoprotein A3)
- HSPA1L (heat shock protein family A (Hsp70) member 1 like)
- MIA2 (MIA SH3 domain ER export factor 2)
- SULT1E1 (sulfotransferase family 1E member 1)
- AAMDC (adipogenesis associated Mth938 domain containing)
- CLEC16A (C-type lectin domain containing 16A)
- AAGAB (alpha and gamma adaptin binding protein)
- EYA2 (EYA transcriptional coactivator and phosphatase 2)
- TGM2 (transglutaminase 2)
- ARL6IP4 (ARF like GTPase 6 interacting protein 4)
- AAK1 (AP2 associated kinase 1)
- C5 (complement C5)
- WASHC3 (WASH complex subunit 3)
- JUN (Jun proto-oncogene, AP-1 transcription factor subunit)
- AP1S1 (adaptor related protein complex 1 subunit sigma 1)
- GRIN1 (glutamate ionotropic receptor NMDA type subunit 1)
- IGHM (immunoglobulin heavy constant mu)
- DIMT1 (DIM1 rRNA methyltransferase and ribosome maturation factor)
- STX1A (syntaxin 1A)
- TJAP1 (tight junction associated protein 1)
- CAV2 (caveolin 2)
- IL16 (interleukin 16)
- VEGFA (vascular endothelial growth factor A)
- ICAM2 (intercellular adhesion molecule 2)
- KLHL26 (kelch like family member 26)
- CD3E (CD3 epsilon subunit of T-cell receptor complex)
- TBC1D1 (TBC1 domain family member 1)
- ZNF821 (zinc finger protein 821)

Down-regulated or lower (101):
- CALM1 (calmodulin 1)
- AGL (amylo-alpha-1,6-glucosidase and 4-alpha-glucanotransferase)
- AQP1 (aquaporin 1 (Colton blood group))
- GTF3C2 (general transcription factor IIIC subunit 2)
- CDKN1A (cyclin dependent kinase inhibitor 1A)
- IMPG1 (interphotoreceptor matrix proteoglycan 1)
- GHRHR (growth hormone releasing hormone receptor)
- FKBP4 (FKBP prolyl isomerase 4)
- CAMLG (calcium modulating ligand)
- GART (phosphoribosylglycinamide formyltransferase, phosphoribosylglycinamide synthetase, phosphoribosylaminoimidazole synthetase)
- AGTR2 (angiotensin II receptor type 2)
- CCNB1 (cyclin B1)
- DOCK9 (dedicator of cytokinesis 9)
- CD6 (CD6 molecule)
- HDAC6 (histone deacetylase 6)
- DPP6 (dipeptidyl peptidase like 6)
- ESR1 (estrogen receptor 1)
- HLTF (helicase like transcription factor)
- GABRR2 (gamma-aminobutyric acid type A receptor subunit rho2)
- BMP1 (bone morphogenetic protein 1)
- DPY19L2P2 (DPY19L2 pseudogene 2)
- CLASP2 (cytoplasmic linker associated protein 2)
- KNOP1 (lysine rich nucleolar protein 1)
- KLHL21 (kelch like family member 21)
- GRM1 (glutamate metabotropic receptor 1)
- EIF4E2 (eukaryotic translation initiation factor 4E family member 2)
- NUP188 (nucleoporin 188)
- NCK2 (NCK adaptor protein 2)
- CA4 (carbonic anhydrase 4)
- EPS8L2 (EPS8 signaling adaptor L2)
- DNAJB4 (DnaJ heat shock protein family (Hsp40) member B4)
- OGFOD3 (2-oxoglutarate and iron dependent oxygenase domain containing 3)
- CCNF (cyclin F)
- HLF (HLF transcription factor, PAR bZIP family member)
- DNPH1 (2'-deoxynucleoside 5'-phosphate N-hydrolase 1)
- ASGR2 (asialoglycoprotein receptor 2)
- PLS1 (plastin 1)
- DSG2 (desmoglein 2)
- HTRA1 (HtrA serine peptidase 1)
- RPL18 (ribosomal protein L18)
- AURKA (aurora kinase A)
- CYLD (CYLD lysine 63 deubiquitinase)
- ARHGAP25 (Rho GTPase activating protein 25)
- ARMC9 (armadillo repeat containing 9)
- CBFA2T2 (CBFA2/RUNX1 partner transcriptional co-repressor 2)
- CHMP6 (charged multivesicular body protein 6)
- HCN2 (hyperpolarization activated cyclic nucleotide gated potassium and sodium channel 2)
- EIF4EBP2 (eukaryotic translation initiation factor 4E binding protein 2)
- GYS1 (glycogen synthase 1)
- BCAT1 (branched chain amino acid transaminase 1)
- SLC5A6 (solute carrier family 5 member 6)
- DEPDC5 (DEP domain containing 5, GATOR1 subcomplex subunit)
- EPHA3 (EPH receptor A3)
- RAE1 (ribonucleic acid export 1)
- CDC40 (cell division cycle 40)
- GBP1 (guanylate binding protein 1)
- MAP3K12 (mitogen-activated protein kinase kinase kinase 12)
- AJAP1 (adherens junctions associated protein 1)
- EML3 (EMAP like 3)
- IL13RA1 (interleukin 13 receptor subunit alpha 1)
- ASMTL-AS1 (ASMTL antisense RNA 1)
- NAXD (NAD(P)HX dehydratase)
- ATP6V1F (ATPase H+ transporting V1 subunit F)
- ADCK2 (aarF domain containing kinase 2)
- CCT5 (chaperonin containing TCP1 subunit 5)
- CAV1 (caveolin 1)
- ARHGAP22 (Rho GTPase activating protein 22)
- CHI3L1 (chitinase 3 like 1)
- APOC4 (apolipoprotein C4)
- HTATSF1 (HIV-1 Tat specific factor 1)
- ATP2B2 (ATPase plasma membrane Ca2+ transporting 2)
- PLSCR1 (phospholipid scramblase 1)
- DRD3 (dopamine receptor D3)
- GJB5 (gap junction protein beta 5)
- HOOK1 (hook microtubule tethering protein 1)
- TIMM9 (translocase of inner mitochondrial membrane 9)
- LINC01565 (long independently transcribed non-coding RNA 1565)
- FAM149B1 (family with sequence similarity 149 member B1)
- BDH2 (3-hydroxybutyrate dehydrogenase 2)
- EDA2R (ectodysplasin A2 receptor)
- CEP85 (centrosomal protein 85)
- MAP7 (microtubule associated protein 7)
- DLEC1 (DLEC1 cilia and flagella associated protein)
- ARHGAP19 (Rho GTPase activating protein 19)
- CHN2 (chimerin 2)
- SPSB3 (splA/ryanodine receptor domain and SOCS box containing 3)
- FXYD5 (FXYD domain containing ion transport regulator 5)
- CCDC144A (coiled-coil domain containing 144A)
- BATF (basic leucine zipper ATF-like transcription factor)
- LPGAT1 (lysophosphatidylglycerol acyltransferase 1)
- DDT (D-dopachrome tautomerase)
- FAM13A (family with sequence similarity 13 member A)
- SYNGR3 (synaptogyrin 3)
- BIN1 (bridging integrator 1)
- HEMK1 (HemK methyltransferase 1, mitochondrial release factors N(5)-glutamine)
- GRN (granulin precursor)
- COL4A6 (collagen type IV alpha 6 chain)
- FOXO1 (forkhead box O1)
- CFAP68 (cilia and flagella associated protein 68)
- CDC45 (cell division cycle 45)
- ARHGAP28 (Rho GTPase activating protein 28)
